SSTR2
Homo sapiens, Harmonizome dataset LINCS L1000 CMAP CRISPR Knockout Consensus Signatures

somatostatin receptor 2. Somatostatin acts at many sites to inhibit the release of many hormones and other secretory proteins. The biologic effects of somatostatin are probably mediated by a family of G protein-coupled receptors that are expressed in a tissue-specific manner. SSTR2 is a member of the superfamily of receptors having seven transmembrane segments and is expressed in highest levels in cerebrum and kidney. [provided by RefSeq, Jul 2008] (NCBI Entrez Gene Database, 6752)

Link: https://ncbi.nlm.nih.gov/gene/6752
Set type: gene perturbation
Association: gene-gene associations by differential expression of gene A following perturbation of gene B
Measurement: gene expression by L1000 assay

Increased expression (250):
KRT14, DKK1, CA2, CLTB, METRN, DNAJA3, IFI27, SOX9, CRABP2, POSTN, DEFB1, ADO, ALDH1A3, KLK10, HK1, EEF1A2, MX1, SERPINB5, IFI6, LGALS3BP, EGR2, ECM1, TUBB2B, PCDH9, BMP4,
ITGB4, KRT16, TSPAN3, TXLNA, OXTR, IGFBP6, MGP, ELANE, FEZ1, CHAC1, HSPA1A, SPRR1A, TPBG, TLR4, HSPA5, SLPI, KLK5, SERPINB2, DSG3, MT2A, GOLGA8A, SFN, COL9A3, SPRR2B, ABAT,
SLC75A1, SLC67A1, JMJD6, KRT6B, PKD1P1, NT5E, HERPUD1, EGR1, THBS2, IGSF3, BCAR3, FGF1, PFKFB3, S100A7, KRT5, PTHLH, MVP, HMOX1, IER3, MEN1, IGF1R, CRCT1, LAPTM4B, NPIPA1, MT1H,
RET, PTPRZ1, DSP, CA12, CXCL14, MYH10, ANO1, KRT17, CTSG, DDX21, PDZK1IP1, HSPA9, NOLC1, SPRR1B, AREG, LAMB3, ISG15, BST2, EPHA2, U2AF1, POU2AF1, CDKN1A, MT1HL1, DOK4, PRKCA,
SPRY2, FLNA, IGLL1, LAMA3, TERF2IP, TM4SF4, GABRE, STC2, MGLL, CDH11, IFIT3, GAB2, DNAJC6, SYNM, BEX1, TIMP1, MCL1, GPM6B, PHLDA1, MALT1, AHNAK2, FZD2, MFAP5, CRYAB, STIP1,
SPATA20, SCRG1, TNFRSF10B, MIA, ZMAT3, NDE1, FUS, COL6A1, FBXO2, ACTB, AKAP12, PNMA8A, NTRK2, ERF, RRP12, CARHSP1, IER2, E2F2, TUBA4A, MSN, TM4SF1, PRNP, AZU1, AUTS2, ATP1A1,
PXDN, XIC, MT1E, PLCE1, PDIA3, KLK7, SULT1A1, SCG5, IRF7, QPRT, ANK2, RNASET2, SCRIB, LPIN1, BRD4, RBM34, MATN2, STK10, MACF1, PRKD2, CHST11, PLOD3, MST1R, CDH2, RBMS1,
CHST15, RHOD, RASSF2, SSBP2, RASA4, ISLR, PABPC4, NES, OAT, CALML5, INHBA, TGM1, MXRA5, ABCC3, EPS8L1, ELAC2, SDC3, BGN, PI3, NCOA3, PRPH, TUFM, ACTMAP, SORBS3, ITGA3,
FGFBP1, BAG3, COL9A2, MAB21L2, CDA, PCSK1N, IFIT1, UBE2I, KCNJ16, LGALS4, PCBP4, SEC14L1, ATP1A2, KRT23, FTO, PYGB, RRBP1, DST, IFI44L, CDK5RAP3, IL17RB, ANXA9, PUF60, KDM5A, CDIPT,
C14orf132, CHD7, MSL1, SAMD9, PAPSS2, EBNA1BP2, TWF2, MRC2, OASL, IL36G, PELI1, FMOD, PLIN3, MGRN1, COL17A1, RALGDS, TRAF3IP2, BLTP2, DUSP7, AKR1B10, LIF, PRSS3, DSC2, PTCH1, LY6D

Decreased expression (249):
IDO1 SERPINF1 RPS4Y1 CXCL10 TMEM14B TCIM CD9 STEAP1 FAM13A PPARG CXCL9 MAP7 SOD2 FZD5 CLGN GCLC FIS1 DEPP1 LXN COPS7A SLC44A4 PLA2G2A UGP2 S100A4 CASP7
EMX2 GNG11 TSPAN12 RGS10 EPHA4 VCAM1 TYROBP BASP1 H1-2 MAD2L1 TMEM158 PRKACB TOX3 PRKAR2B ACP3 PCSK1 CCL20 S100A8 MAP3K5 PLPP1 CD36 GPX1 SRD5A1 CAPZA2 FGL2
TXNDC9 CYB5A AMD1 HSD11B1 RNASE6 CPVL GUCY1B1 ALDH1A1 LYRM4 FCER1G MBOAT7 LPAR6 AKR7A2 ELOVL5 CD2 ZNF226 PART1 RBX1 LSM2 DEPTOR GNG10 CSGALNACT1 HPGDS IGSF6 COPS4
NUSAP1 FKBP1B MYCL CKS2 CCL5 GZMK ACTR3 RXYLT1 DPY19L2P2 PPP3CA DNMT3B CHN2 MFHAS1 LYN NNMT EFHD2 CD300A CTSK CD69 EVI2A KDM5D ITM2A IDH1 NANOG MSMB
OSBPL8 H2AC8 PPP2R3C TMEM14A FOXA1 SPON2 ING3 SERPINI1 MT1M ADAM9 HPGD ARG2 CREBL2 PPP3CB SSX1 NEK2 RLIG1 LEFTY1 PARM1 ORC4 GALNT3 PKIG TFF3 MTARC1 CD3D
SKAP2 GUCY1A1 SLC35A3 MANSC1 DSE TDP2 RPS6KC1 TFEC SPINK4 MYB CD2AP CTSZ NPM3 CCL19 MREG ATP6V1D SLC27A2 POLE2 CDK1 NUDT9 ATF1 PLA2G7 TMEM38B CD8A NME5
SEPHS1 SLC25A14 LSM6 SPON1 LYZ NELL1 CXCL11 HNMT MB POP4 MAOA GSTO1 PLPP3 MAPK10 COX16 ITGAE SH3BGRL CRYL1 TPSAB1 TRIM13 TJP2 AP5M1 PRDX4 CLEC7A RBM7
ELOVL6 NKX3-1 ZNF274 MGAT4A SIDT1 MRS2 NUAK1 MS4A6A RNF5 ADM MLLT3 CPB1 S100P SELENOF NSL1 GPRASP1 PHC1 GPN3 PDGFRL ATP8A1 SLC38A6 TMEM126B CLCA1 SKIC8 CASD1
PLN TCEAL1 ABCC4 IL33 VAMP5 PSMA3 ADH1B EFHC2 FBXL5 SUMO1 APOBEC3G HMGB2 KCNN2 FYB1 NBL1 LGR5 CAV1 RPA3 ATP2C1 COMMD8 SNRPG TNFAIP6 RCHY1 BCL11A UBE2E1
MGST3 HSPB1 GGH MIPEP CENPU LBR CPA3 HLA-DMB GSTA1 IRF6 ADAMDEC1 GIMAP6 PLAAT4 RARRES2 MS4A4A PLOD2 RDH11 RALB RWDD1 C1D LST1 AGTR1 MOB4 ZNF204P
